Organism: Homo sapiens
Source: Harmonizome dataset DeepCoverMOA Drug Mechanisms of Action
Set type: drug perturbation
Association: gene-small molecule associations by differential expression of gene following small molecule perturbation
Measurement: protein expression by mass spectrometry

High expression (100):
- ZG16B (zymogen granule protein 16B)
- PIP (prolactin induced protein)
- LMOD1 (leiomodin 1)
- RNF4 (ring finger protein 4)
- WDR20 (WD repeat domain 20)
- BCOR (BCL6 corepressor)
- KCTD12 (potassium channel tetramerization domain containing 12)
- BRK1 (BRICK1 subunit of SCAR/WAVE actin nucleating complex)
- TM7SF2 (transmembrane 7 superfamily member 2)
- FAM171A2 (family with sequence similarity 171 member A2)
- ALKBH7 (alkB homolog 7, RNA demethylase)
- SPCS1 (signal peptidase complex subunit 1)
- SLC6A8 (solute carrier family 6 member 8)
- LIMCH1 (LIM and calponin homology domains 1)
- ENPP1 (ectonucleotide pyrophosphatase/phosphodiesterase 1)
- SET (SET nuclear proto-oncogene)
- KLHL29 (kelch like family member 29)
- DDN (dendrin)
- DUSP7 (dual specificity phosphatase 7)
- TEP1 (telomerase associated protein 1)
- SLC25A44 (solute carrier family 25 member 44)
- FAM161A (FAM161 centrosomal protein A)
- CCDC77 (coiled-coil domain containing 77)
- ALG13 (ALG13 UDP-N-acetylglucosaminyltransferase subunit)
- AXIN2 (axin 2)
- CCDC57 (coiled-coil domain containing 57)
- ETV6 (ETS variant transcription factor 6)
- ZNF92 (zinc finger protein 92)
- TTLL4 (tubulin tyrosine ligase like 4)
- ADGRE2 (adhesion G protein-coupled receptor E2)
- HNRNPU (heterogeneous nuclear ribonucleoprotein U)
- CADPS (calcium dependent secretion activator)
- ZNF566 (zinc finger protein 566)
- CTNND2 (catenin delta 2)
- RNF220 (ring finger protein 220)
- AAGAB (alpha and gamma adaptin binding protein)
- FAR1 (fatty acyl-CoA reductase 1)
- TRAK2 (trafficking kinesin protein 2)
- GTF3C6 (general transcription factor IIIC subunit 6)
- ZNF692 (zinc finger protein 692)
- LRP5 (LDL receptor related protein 5)
- KIAA1210 (KIAA1210)
- PUM1 (pumilio RNA binding family member 1)
- SLC25A39 (solute carrier family 25 member 39)
- ZGRF1 (zinc finger GRF-type containing 1)
- FUBP1 (far upstream element binding protein 1)
- ACE (angiotensin I converting enzyme)
- PLEKHA2 (pleckstrin homology domain containing A2)
- IL17RB (interleukin 17 receptor B)
- PPP2R2D (protein phosphatase 2 regulatory subunit Bdelta)
- RNF19A (ring finger protein 19A, RBR E3 ubiquitin protein ligase)
- CALU (calumenin)
- SEMA6B (semaphorin 6B)
- BDP1 (BDP1 general transcription factor IIIB subunit)
- ARHGAP44 (Rho GTPase activating protein 44)
- ATP6V1F (ATPase H+ transporting V1 subunit F)
- GUCD1 (guanylyl cyclase domain containing 1)
- RNF166 (ring finger protein 166)
- NFE2L3 (NFE2 like bZIP transcription factor 3)
- CCDC170 (coiled-coil domain containing 170)
- PGGHG (protein-glucosylgalactosylhydroxylysine glucosidase)
- HNRNPK (heterogeneous nuclear ribonucleoprotein K)
- CD320 (CD320 molecule)
- OBSL1 (obscurin like cytoskeletal adaptor 1)
- POLQ (DNA polymerase theta)
- RNF6 (ring finger protein 6)
- PRDM4 (PR/SET domain 4)
- ZNF584 (zinc finger protein 584)
- PKNOX1 (PBX/knotted 1 homeobox 1)
- NFE2L1 (NFE2 like bZIP transcription factor 1)
- GYG1 (glycogenin 1)
- PEX12 (peroxisomal biogenesis factor 12)
- L1RE1
- ZNF597 (zinc finger protein 597)
- FKBP1A (FKBP prolyl isomerase 1A)
- MRAS (muscle RAS oncogene homolog)
- ZNF536 (zinc finger protein 536)
- PRR36 (proline rich 36)
- CENPH (centromere protein H)
- MDM4 (MDM4 regulator of p53)
- CSNK1D (casein kinase 1 delta)
- ZNF428 (zinc finger protein 428)
- TBC1D31 (TBC1 domain family member 31)
- EEF2KMT (eukaryotic elongation factor 2 lysine methyltransferase)
- CDC34 (cell division cycle 34, ubiquitin conjugating enzyme)
- SNAPC3 (small nuclear RNA activating complex polypeptide 3)
- CDKN3 (cyclin dependent kinase inhibitor 3)
- DKK1 (dickkopf Wnt signaling pathway inhibitor 1)
- NAF1 (nuclear assembly factor 1 ribonucleoprotein)
- SLC38A12 (solute carrier family 38 member 12)
- MSL2 (MSL complex subunit 2)
- VDR (vitamin D receptor)
- ZSCAN21 (zinc finger and SCAN domain containing 21)
- TPM2 (tropomyosin 2)
- MLLT6 (MLLT6, PHD finger containing)
- CCNI (cyclin I)
- SLC9B2 (solute carrier family 9 member B2)
- LTAP1 (lipid transport auxiliary protein 1)
- ZNF668 (zinc finger protein 668)
- ARHGEF6 (Rac/Cdc42 guanine nucleotide exchange factor 6)

Low expression (98):
- PREX1 (phosphatidylinositol-3,4,5-trisphosphate dependent Rac exchange factor 1)
- ITGA1 (integrin subunit alpha 1)
- KMT2B (lysine methyltransferase 2B)
- SLC41A3 (solute carrier family 41 member 3)
- SEMA3B (semaphorin 3B)
- JARID2 (jumonji and AT-rich interaction domain containing 2)
- EVA1C (eva-1 homolog C)
- NR1D2 (nuclear receptor subfamily 1 group D member 2)
- FGFR1 (fibroblast growth factor receptor 1)
- TCEA2 (transcription elongation factor A2)
- TNFSF9 (TNF superfamily member 9)
- CHST7 (carbohydrate sulfotransferase 7)
- NDUFAB1 (NADH:ubiquinone oxidoreductase subunit AB1)
- ZFP36 (ZFP36 zinc finger CCCH-type)
- PFKFB1 (6-phosphofructo-2-kinase/fructose-2,6-biphosphatase 1)
- BLOC1S1 (biogenesis of lysosomal organelles complex 1 subunit 1)
- SARDH (sarcosine dehydrogenase)
- MT1X (metallothionein 1X)
- MT1L (metallothionein 1L (pseudogene))
- UCHL5 (ubiquitin C-terminal hydrolase L5)
- RPE (ribulose-5-phosphate-3-epimerase)
- ANGPTL4 (angiopoietin like 4)
- ADIRF (adipogenesis regulatory factor)
- GID8 (GID complex subunit 8 homolog)
- DCLRE1C (DNA cross-link repair 1C)
- CNNM1 (cyclin and CBS domain divalent metal cation transport mediator 1)
- NIPA1 (NIPA magnesium transporter 1)
- MIIP (migration and invasion inhibitory protein)
- RNF13 (ring finger protein 13)
- ZNF165 (zinc finger protein 165)
- ADCY10 (adenylate cyclase 10)
- AKNA (AT-hook transcription factor)
- CYP27B1 (cytochrome P450 family 27 subfamily B member 1)
- PSMC1 (proteasome 26S subunit, ATPase 1)
- ERN1 (endoplasmic reticulum to nucleus signaling 1)
- PEX19 (peroxisomal biogenesis factor 19)
- GGACT (gamma-glutamylamine cyclotransferase)
- FN1 (fibronectin 1)
- PPFIBP1 (PPFIB scaffold protein 1)
- CLDN3 (claudin 3)
- SF1 (splicing factor 1)
- MEGF8 (multiple EGF like domains 8)
- ARHGAP28 (Rho GTPase activating protein 28)
- PFKFB4 (6-phosphofructo-2-kinase/fructose-2,6-biphosphatase 4)
- ZDHHC21 (zDHHC palmitoyltransferase 21)
- PXDN (peroxidasin)
- LTBP1 (latent transforming growth factor beta binding protein 1)
- COL14A1 (collagen type XIV alpha 1 chain)
- ECHDC3 (enoyl-CoA hydratase domain containing 3)
- MATR3 (matrin 3)
- NENF (neudesin neurotrophic factor)
- CCDC158 (coiled-coil domain containing 158)
- NMNAT3 (nicotinamide nucleotide adenylyltransferase 3)
- ATP5PF (ATP synthase peripheral stalk subunit F6)
- PPP1R11 (protein phosphatase 1 regulatory inhibitor subunit 11)
- SERF2 (small EDRK-rich factor 2)
- ARHGEF10L (Rho guanine nucleotide exchange factor 10 like)
- ARG2 (arginase 2)
- MARK2 (microtubule affinity regulating kinase 2)
- GRID1 (glutamate ionotropic receptor delta type subunit 1)
- CTHRC1 (collagen triple helix repeat containing 1)
- PRMT6 (protein arginine methyltransferase 6)
- RABEP2 (rabaptin, RAB GTPase binding effector protein 2)
- SLC38A7 (solute carrier family 38 member 7)
- MFAP3 (microfibril associated protein 3)
- SERINC5 (serine incorporator 5)
- GRHL1 (grainyhead like transcription factor 1)
- MAP3K12 (mitogen-activated protein kinase kinase kinase 12)
- TACSTD2 (tumor associated calcium signal transducer 2)
- RHOD (ras homolog family member D)
- ACVR1B (activin A receptor type 1B)
- MPZL2 (myelin protein zero like 2)
- CKS2 (CDC28 protein kinase regulatory subunit 2)
- HTD2 (hydroxyacyl-thioester dehydratase type 2)
- FUT1 (fucosyltransferase 1 (H blood group))
- BAK1 (BCL2 antagonist/killer 1)
- VMA12 (vacuolar ATPase assembly factor VMA12)
- MCFD2 (multiple coagulation factor deficiency 2, ER cargo receptor complex subunit)
- ARMC7 (armadillo repeat containing 7)
- RPAIN (RPA interacting protein)
- FANCL (FA complementation group L)
- PNPLA2 (patatin like domain 2, triacylglycerol lipase)
- MYL3 (myosin light chain 3)
- POLH (DNA polymerase eta)
- TARBP2 (TARBP2 subunit of RISC loading complex)
- POFUT3 (protein O-fucosyltransferase 3)
- TTN (titin)
- CDK18 (cyclin dependent kinase 18)
- GMEB2 (glucocorticoid modulatory element binding protein 2)
- CHRD (chordin)
- FAM89A (family with sequence similarity 89 member A)
- CAB39L (calcium binding protein 39 like)
- ITM2C (integral membrane protein 2C)
- ABCD1 (ATP binding cassette subfamily D member 1)
- ABHD3 (abhydrolase domain containing 3, phospholipase)
- LETMD1 (LETM1 domain containing 1)
- ABCC3 (ATP binding cassette subfamily C member 3)
- CPA4 (carboxypeptidase A4)

Gene list: Meloxicam
Link: https://pubchem.ncbi.nlm.nih.gov/compound/54677470
